Organism: Homo sapiens
Source: Harmonizome dataset LINCS L1000 CMAP Signatures of Differentially Expressed Genes for Small Molecules
Set type: small molecule perturbation
Association: gene-small molecule associations by differential expression of gene following small molecule perturbation
Measurement: gene expression by L1000 assay

Increased expression (49):
PAFAH1B1, SPON2, XIST, ZNF395, MX1, DENND1B, NVL, PPBP, GUCY1A1, PCDH7, NCF2, CXCR4, PTGER4, IFIT1, GNLY, PEG10, NXN, EXT1, HCAR3, IFI44, IFNAR1, PIK3CA, DIPK1A, SCGB1D2, 1060P11.3,
ENTPD1, MEST, CRELD2, CPE, TXNIP, KCTD12, SHB, GNG11, HSPA6, MYBL1, ORC1, AZGP1, MNDA, GSDMB, CX3CR1, FGFR1, GRB7, RFTN1, ZFP36L1, H2AZ2, TESK1, LPAR6, RGCC, PLEKHM1

Decreased expression (42):
- RARRES1 (retinoic acid receptor responder 1)
- MLF1 (myeloid leukemia factor 1)
- HOXC6 (homeobox C6)
- LAPTM4B (lysosomal protein transmembrane 4 beta)
- TSPAN13 (tetraspanin 13)
- NNMT (nicotinamide N-methyltransferase)
- BMERB1 (bMERB domain containing 1)
- SATB2 (SATB homeobox 2)
- GRB14 (growth factor receptor bound protein 14)
- PROM1 (prominin 1)
- DNAJC12 (DnaJ heat shock protein family (Hsp40) member C12)
- CRIP1 (cysteine rich protein 1)
- NR4A2 (nuclear receptor subfamily 4 group A member 2)
- INHBA (inhibin subunit beta A)
- DDX3Y (DEAD-box helicase 3 Y-linked)
- TAF15 (TATA-box binding protein associated factor 15)
- DEFB1 (defensin beta 1)
- KRT10 (keratin 10)
- SLC4A4 (solute carrier family 4 member 4)
- CSGALNACT1 (chondroitin sulfate N-acetylgalactosaminyltransferase 1)
- NPY (neuropeptide Y)
- PTP4A1 (protein tyrosine phosphatase 4A1)
- SLC27A2 (solute carrier family 27 member 2)
- NME4 (NME/NM23 nucleoside diphosphate kinase 4)
- HMGN3 (high mobility group nucleosomal binding domain 3)
- EIF1AY (eukaryotic translation initiation factor 1A Y-linked)
- C1S (complement C1s)
- CTH (cystathionine gamma-lyase)
- SLC19A2 (solute carrier family 19 member 2)
- RCAN1 (regulator of calcineurin 1)
- FOLR1 (folate receptor alpha)
- COA1 (cytochrome c oxidase assembly factor 1)
- PLAT (plasminogen activator, tissue type)
- RHOBTB3 (Rho related BTB domain containing 3)
- MRPS30 (mitochondrial ribosomal protein S30)
- DNAJC6 (DnaJ heat shock protein family (Hsp40) member C6)
- BAG2 (BAG cochaperone 2)
- PMP22 (peripheral myelin protein 22)
- RPS11 (ribosomal protein S11)
- KDELR3 (KDEL endoplasmic reticulum protein retention receptor 3)
- GSTO1 (glutathione S-transferase omega 1)
- PON2 (paraoxonase 2)

Set: BRD-A08709697_Heliotrine_A549_24.0_h_10.0_um
